BRD-K26304855_-666_MCF7_6.0_h_10.0_um
Homo sapiens, Harmonizome dataset LINCS L1000 CMAP Signatures of Differentially Expressed Genes for Small Molecules

Set type: small molecule perturbation
Association: gene-small molecule associations by differential expression of gene following small molecule perturbation
Measurement: gene expression by L1000 assay

Increased expression (131):
- 1060P11.3
- AEBP1 (AE binding protein 1)
- AIDA (axin interactor, dorsalization associated)
- ALCAM (activated leukocyte cell adhesion molecule)
- ANOS1 (anosmin 1)
- AQP9 (aquaporin 9)
- ARL4C (ARF like GTPase 4C)
- ARPP19 (cAMP regulated phosphoprotein 19)
- ASNS (asparagine synthetase (glutamine-hydrolyzing))
- ATF3 (activating transcription factor 3)
- ATP6V1D (ATPase H+ transporting V1 subunit D)
- ATP7A (ATPase copper transporting alpha)
- AZGP1 (alpha-2-glycoprotein 1, zinc-binding)
- BSG (basigin (Ok blood group))
- BTG3 (BTG anti-proliferation factor 3)
- CALD1 (caldesmon 1)
- CCL20 (C-C motif chemokine ligand 20)
- CCN1 (cellular communication network factor 1)
- CCN2 (cellular communication network factor 2)
- CD163 (CD163 molecule)
- CD36 (CD36 molecule (CD36 blood group))
- CD52 (CD52 molecule)
- CD59 (CD59 molecule (CD59 blood group))
- CD74 (CD74 molecule)
- CEACAM6 (CEA cell adhesion molecule 6)
- CETN2 (centrin 2)
- CFB (complement factor B)
- CHI3L1 (chitinase 3 like 1)
- CLIC5 (CLIC family member 5)
- CNN3 (calponin 3)
- COL11A1 (collagen type XI alpha 1 chain)
- COL1A2 (collagen type I alpha 2 chain)
- COL3A1 (collagen type III alpha 1 chain)
- COL6A2 (collagen type VI alpha 2 chain)
- COL6A3 (collagen type VI alpha 3 chain)
- COXFA4L2 (cytochrome c oxidase hypoxia associated subunit FA4L2)
- CPE (carboxypeptidase E)
- CRYAB (crystallin alpha B)
- CXCL8 (C-X-C motif chemokine ligand 8)
- CYB5A (cytochrome b5 type A)
- DCN (decorin)
- DDX60 (DExD/H-box helicase 60)
- DEPP1 (DEPP autophagy regulator 1)
- DUSP1 (dual specificity phosphatase 1)
- EFEMP1 (EGF-like fibulin extracellular matrix protein 1)
- EIF1AY (eukaryotic translation initiation factor 1A Y-linked)
- EIF5A (eukaryotic translation initiation factor 5A)
- EMP1 (epithelial membrane protein 1)
- FCGR2C (Fc gamma receptor IIc (gene/pseudogene))
- FGFR3 (fibroblast growth factor receptor 3)
- FGG (fibrinogen gamma chain)
- FLOT1 (flotillin 1)
- FSCN1 (fascin actin-bundling protein 1)
- GAS6 (growth arrest specific 6)
- GBP1 (guanylate binding protein 1)
- GBP2 (guanylate binding protein 2)
- GJA1 (gap junction protein alpha 1)
- H1-2 (H1.2 linker histone, cluster member)
- H2AC6 (H2A clustered histone 6)
- H2BC21 (H2B clustered histone 21)
- H2BC5 (H2B clustered histone 5)
- HP (haptoglobin)
- HPSE (heparanase)
- ID2 (inhibitor of DNA binding 2)
- ID4 (inhibitor of DNA binding 4)
- IER3 (immediate early response 3)
- IFITM1 (interferon induced transmembrane protein 1)
- IL7R (interleukin 7 receptor)
- KLK10 (kallikrein related peptidase 10)
- KLK6 (kallikrein related peptidase 6)
- KLK8 (kallikrein related peptidase 8)
- LAPTM4B (lysosomal protein transmembrane 4 beta)
- LPAR6 (lysophosphatidic acid receptor 6)
- LTB (lymphotoxin beta)
- LY96 (lymphocyte antigen 96)
- MAP4K4 (mitogen-activated protein kinase kinase kinase kinase 4)
- MAPK1 (mitogen-activated protein kinase 1)
- MDFIC (MyoD family inhibitor domain containing)
- MMP10 (matrix metallopeptidase 10)
- MUC16 (mucin 16, cell surface associated)
- MYRF (myelin regulatory factor)
- NELL2 (neural EGFL like 2)
- NLRP2 (NLR family pyrin domain containing 2)
- NMU (neuromedin U)
- NR2F1 (nuclear receptor subfamily 2 group F member 1)
- NSG1 (neuronal vesicle trafficking associated 1)
- PAPSS1 (3'-phosphoadenosine 5'-phosphosulfate synthase 1)
- PCSK6 (proprotein convertase subtilisin/kexin type 6)
- PEG10 (paternally expressed 10)
- PGK1 (phosphoglycerate kinase 1)
- PI3 (peptidase inhibitor 3)
- POLR2E (RNA polymerase II, I and III subunit E)
- PON2 (paraoxonase 2)
- PRKAR2B (protein kinase cAMP-dependent type II regulatory subunit beta)
- PRKCI (protein kinase C iota)
- PTGS1 (prostaglandin-endoperoxide synthase 1)
- RANBP1 (RAN binding protein 1)
- RARRES2 (retinoic acid receptor responder 2)
- RGCC (regulator of cell cycle)
- RGS1 (regulator of G protein signaling 1)
- RNASE1 (ribonuclease A family member 1, pancreatic)
- SAT1 (spermidine/spermine N1-acetyltransferase 1)
- SDHC (succinate dehydrogenase complex subunit C)
- SELENBP1 (selenium binding protein 1)
- SEMA3A (semaphorin 3A)
- SEPTIN10 (septin 10)
- SKP1 (S-phase kinase associated protein 1)
- SLC6A8 (solute carrier family 6 member 8)
- SOD2 (superoxide dismutase 2)
- SPON1 (spondin 1)
- STEAP1 (STEAP family member 1)
- STS (steroid sulfatase)
- TDO2 (tryptophan 2,3-dioxygenase)
- TFPI2 (tissue factor pathway inhibitor 2)
- THBS1 (thrombospondin 1)
- THBS2 (thrombospondin 2)
- TMEM158 (transmembrane protein 158)
- TMEM45A (transmembrane protein 45A)
- TMEM47 (transmembrane protein 47)
- TNNT1 (troponin T1, slow skeletal type)
- TOX3 (TOX high mobility group box family member 3)
- TPM1 (tropomyosin 1)
- TPM2 (tropomyosin 2)
- TRIM22 (tripartite motif containing 22)
- TTC3 (tetratricopeptide repeat domain 3)
- TWIST1 (twist family bHLH transcription factor 1)
- UGP2 (UDP-glucose pyrophosphorylase 2)
- UGT2B17 (UDP glucuronosyltransferase family 2 member B17)
- VAMP3 (vesicle associated membrane protein 3)
- WNT5A (Wnt family member 5A)
- XCL1 (X-C motif chemokine ligand 1)

Decreased expression (132):
- ABCC5 (ATP binding cassette subfamily C member 5)
- AKR1C1 (aldo-keto reductase family 1 member C1)
- ARID4B (AT-rich interaction domain 4B)
- ASF1A (anti-silencing function 1A histone chaperone)
- AURKA (aurora kinase A)
- AXIN1 (axin 1)
- BAMBI (BMP and activin membrane bound inhibitor)
- BASP1 (brain abundant membrane attached signal protein 1)
- BAZ1A (bromodomain adjacent to zinc finger domain 1A)
- BLM (BLM RecQ like helicase)
- BRPF1 (bromodomain and PHD finger containing 1)
- CANT1 (calcium activated nucleotidase 1)
- CCNA2 (cyclin A2)
- CCNF (cyclin F)
- CDC25A (cell division cycle 25A)
- CDCA8 (cell division cycle associated 8)
- CDKN1B (cyclin dependent kinase inhibitor 1B)
- CEBPA (CCAAT enhancer binding protein alpha)
- CEP350 (centrosomal protein 350)
- CHD1 (chromodomain helicase DNA binding protein 1)
- CHD9 (chromodomain helicase DNA binding protein 9)
- CHSY1 (chondroitin sulfate synthase 1)
- CNOT2 (CCR4-NOT transcription complex subunit 2)
- CXCL14 (C-X-C motif chemokine ligand 14)
- DCLRE1C (DNA cross-link repair 1C)
- DDIT4 (DNA damage inducible transcript 4)
- DDX39A (DExD-box helicase 39A)
- DKK1 (dickkopf Wnt signaling pathway inhibitor 1)
- DNAJB1 (DnaJ heat shock protein family (Hsp40) member B1)
- DND1 (DND microRNA-mediated repression inhibitor 1)
- DNMT3B (DNA methyltransferase 3 beta)
- EFHD2 (EF-hand domain family member D2)
- EHD1 (EH domain containing 1)
- EXOSC4 (exosome component 4)
- FAM222B (family with sequence similarity 222 member B)
- FOXO3 (forkhead box O3)
- FZD2 (frizzled class receptor 2)
- FZD7 (frizzled class receptor 7)
- GABPB1 (GA binding protein transcription factor subunit beta 1)
- GALNT3 (polypeptide N-acetylgalactosaminyltransferase 3)
- GATA3 (GATA binding protein 3)
- GATM (glycine amidinotransferase)
- GEMIN4 (gem nuclear organelle associated protein 4)
- GNAS (GNAS complex locus)
- GOLGA8A (golgin A8 family member A)
- GTF2E1 (general transcription factor IIE subunit 1)
- H2AX (H2A.X variant histone)
- HNRNPA1 (heterogeneous nuclear ribonucleoprotein A1)
- HOXC10 (homeobox C10)
- HOXC6 (homeobox C6)
- IGF1R (insulin like growth factor 1 receptor)
- IMP3 (IMP U3 small nucleolar ribonucleoprotein 3)
- INSIG1 (insulin induced gene 1)
- INTS5 (integrator complex subunit 5)
- JADE1 (jade family PHD finger 1)
- JADE2 (jade family PHD finger 2)
- JMJD6 (jumonji domain containing 6, arginine demethylase and lysine hydroxylase)
- KDM5B (lysine demethylase 5B)
- KEAP1 (kelch like ECH associated protein 1)
- KIF14 (kinesin family member 14)
- KIF2C (kinesin family member 2C)
- KMT5B (lysine methyltransferase 5B)
- KPNA2 (karyopherin subunit alpha 2)
- KYNU (kynureninase)
- LAMP5 (lysosome associated membrane protein 5)
- LMO2 (LIM domain only 2)
- LPAR2 (lysophosphatidic acid receptor 2)
- LRIF1 (ligand dependent nuclear receptor interacting factor 1)
- MED13 (mediator complex subunit 13)
- MEPCE (methylphosphate capping enzyme)
- MGP (matrix Gla protein)
- N4BP2L2 (NEDD4 binding protein 2 like 2)
- NCK1 (NCK adaptor protein 1)
- NCOA3 (nuclear receptor coactivator 3)
- NFIB (nuclear factor I B)
- NOTCH2NLA (notch 2 N-terminal like A)
- NUP62 (nucleoporin 62)
- NUP85 (nucleoporin 85)
- PARP2 (poly(ADP-ribose) polymerase 2)
- PATZ1 (POZ/BTB and AT hook containing zinc finger 1)
- PCM1 (pericentriolar material 1)
- PDGFA (platelet derived growth factor subunit A)
- PFKP (phosphofructokinase, platelet)
- PIK3C2B (phosphatidylinositol-4-phosphate 3-kinase catalytic subunit type 2 beta)
- PIK3R1 (phosphoinositide-3-kinase regulatory subunit 1)
- PLK1 (polo like kinase 1)
- POLG2 (DNA polymerase gamma 2, accessory subunit)
- POLR1D (RNA polymerase I and III subunit D)
- PPFIBP2 (PPFIB scaffold protein 2)
- PPP1R10 (protein phosphatase 1 regulatory subunit 10)
- PPP1R3D (protein phosphatase 1 regulatory subunit 3D)
- PURA (purine rich element binding protein A)
- PWP1 (PWP1 homolog, endonuclein)
- RAD9A (RAD9 checkpoint clamp component A)
- RGS5 (regulator of G protein signaling 5)
- RNF113A (ring finger protein 113A)
- RPP38 (ribonuclease P/MRP subunit p38)
- S100A11 (S100 calcium binding protein A11)
- SACS (sacsin molecular chaperone)
- SAMD4A (sterile alpha motif domain containing 4A)
- SEPHS1 (selenophosphate synthetase 1)
- SEPTIN6 (septin 6)
- SETD5 (SET domain containing 5)
- SLC61A1 (solute carrier family 61 member 1)
- SLC6A14 (solute carrier family 6 member 14)
- SMAD1 (SMAD family member 1)
- SMURF2 (SMAD specific E3 ubiquitin protein ligase 2)
- SPOCK1 (SPARC (osteonectin), cwcv and kazal like domains proteoglycan 1)
- SRSF7 (serine and arginine rich splicing factor 7)
- SUV39H1 (SUV39H1 histone lysine methyltransferase)
- SYCP2 (synaptonemal complex protein 2)
- TACC2 (transforming acidic coiled-coil containing protein 2)
- TDG (thymine DNA glycosylase)
- TESC (tescalcin)
- TGFBR3 (transforming growth factor beta receptor 3)
- TGIF1 (TGFB induced factor homeobox 1)
- THAP11 (THAP domain containing 11)
- TLK2 (tousled like kinase 2)
- TNFRSF10B (TNF receptor superfamily member 10b)
- TNKS2 (tankyrase 2)
- TSC22D2 (TSC22 domain family member 2)
- TSKU (tsukushi, small leucine rich proteoglycan)
- WEE1 (WEE1 G2 checkpoint kinase)
- WIPF2 (WAS/WASL interacting protein family member 2)
- WSCD1 (WSC domain sialate O sulfotransferase 1)
- XBP1 (X-box binding protein 1)
- ZC3H4 (zinc finger CCCH-type containing 4)
- ZFP36L2 (ZFP36 like 2 zinc finger CCCH-type)
- ZIC1 (Zic family zinc finger 1)
- ZMYM2 (zinc finger MYM-type containing 2)
- ZNF107 (zinc finger protein 107)
- ZNF652 (zinc finger protein 652)
